Organism: Mus musculus
Source: Enrichr library SysMyo Muscle Gene Sets
Set type: genes differentially expressed in disease samples or models against controls
Resource: http://sys-myo.rhcloud.com/

Down-regulated or lower (905):
1110020G09RIK, 1700025G04Rik, 4833439L19Rik, 5031439G07Rik, Abcd3, Abcf2, Abhd16a, AC134575.1, AC239834.2, Acadl, Acadsb, Acadvl, Ache, Ackr4, Aco2, Acot13, Acsl1, Actn2, Actn3, ADAM22CHD8, Adcy6, Adcy9, Adgrf5, Adgrl1, Adipor1,
Adipor2, Adk, Aga, Agl, AI314180, AI462493, Aifm1, Aimp2, Ak3, Ak4, Akap1, Akt2, Aldh1a1, Aldoa, Aldob, Aldoc, Alkbh7, Alox12e, Amacr, Amd1, Amer1, Amotl1, AMOTZFP238, Amz2, Anapc5,
Anapc7, Ank, Ankrd28, Ankrd33b, Ankrd6, Ano1, Ap1g2, Ap4s1, Apbb2, Hap1, Aph1a, Apoo, Apoo-ps, Araf, Arfgef1, Arhgap44, Arhgap5, Arhgef17, Arhgef25, Arih2, Arl2, Arl3, Armh3, Arpc5l, Arrdc3,
Asap1, Asnsd1, Asrgl1, Atg7, Atg9a, Atl2, Atp13a5, Atp2a1, Atp5f1a, Atp5f1b, Atp5f1c, Atp5f1d, Atp5f1e, Atp5mc1, Atp5me, Atp5mf, Atp5mg, Atp5mj, Atp5mk, Atp5pb, Atp5pd, Atp5pf, Atp5po, Atp6ap1, Atp6v0d1,
Atp6v0e2, Atp8a1, Atxn1, B3galnt2, Bag2, Bag3, Bag6, Baiap2l1, Bak1, Baz2a, BC023829, BC031353, Bcas3, Bcat2, Bckdha, Bckdk, Bloc1s1, Bltp2, Bltp3a, Bmal1, BMPR1AHBA-A1, Bnip3, Borcs8, Bpgm, Btg4,
Cacna2d1, Cacna2d3, Cacnb2, Calr4, Camk2b, Camk2g, Camta1, Cand2, Capn10, Carnmt1, Caskin2, Casq1, Cav3, Cbx5, Ccdc43, Ccdc6, Ccdc69, Ccdc88c, Ccdc91, Ccdc92b, Ccl12, Ccl27a, Ccng1, Cct6a, Cd24a,
Cd300lg, Cd3d, Cd55, Cd59a, Cd68, CD72NFIX, Cdc50a, Cdip1, Cdo1, Celsr2, Cerk, Ces1d, Cfap184, Cfap91, Chchd3, Chd1l, Chmp4b, Chrac1, Chrm3, Chrne, Cilp2, Cinp, Cisd1, Cish, Cited4,
Ckmt1, Clip1, Clip4, Clpb, Cltb, Cmc2, Cnn1, Cnot7, Coa5, Cobl, Cog6, Col4a1, Col5a3, Commd3, Cop1, Cops3, Cops4, Coq8a, Coq9, Coro1b, Cox14, Cox4i1, Cox5a, Cox5b, Cox5b-ps,
Cox6b1, Cox6c, Cox7c, Cpeb1, Cpeb4, Crim1, Cry1, Cryab, Cs, CSDE1ITM2A, Cstf2t, Ctbp2, Ctdnep1, Scp2, Ctdspl2, Ctnnal1, Ctss, Cul2, Cul3, Cul4b, Cul5, Cxadr, Cxcr4, Cyc1, CYHR1,
D17WSU92ESMOX, D5Ertd579e, D9ERTD402E2900010M23RIK, Dab2ip, Dag1, Dcaf8, Ddrgk1, Ddx1, Ddx21, Deptor, Dgat2, Diaph3, Dkk1, Dlat, Dlg1, Dlk1, Dmd, Dnaja2, Dnaja3, Dnajc15, Dnajc21, Dnm2, Dolpp1, Gpt, Dph3,
Dppa3, Drap1, Dst, Dusp10, DUSP13, Dusp19, Dusp26, Dvl1, E2f6, Ech1, Echdc1, Echdc2, Eci1, Ecrg4, Eef2k, Efhd1, Egflam, Egln1, Ehbp1, Ehbp1l1, Eif1, Eif1ax, Eif2d, Eif2s2, Eif4a2,
Eif4e3, Eif4g2, Ell3, Eloa, Elovl5, Emc6, Emcn, Enkur, Epdr1, Ephx2, Eprs1, Erp44, Esr1, Esrra, Etfa, Etfdh, Ets2, Exoc4, Ext1, Fabp3, Fam110b, Fam117b, Fam131a, Fam220a, Fam53a,
Farsb, Fastk, Fastkd3, Fat4, Fbp2, Fbxo21, Fbxo3, Fbxo6, Fbxo8, Fbxw5, Fcgbp, Fcgr1, Fdft1, Fech, Fez2, Fga, Fh1, Fhit, Fhod3, Ficd, Fndc5, Fosb, Foxo1, Foxp1, Foxp2,
Frk, Fundc2, Fxr1, Fxyd1, Fxyd3, FZD7PPP6C, Gapdh, Garem1, Gatd3a, GBE1MAP3K4, Gclc, Gdap1, Gemin6, Ghr, Gid4, Glo1, Gm10053, Cycs, Gm10221, Gm10273, Gm12033, Gmpr, Gnas, Gng5, Gnpnat1, GOLGA4ZFAND3,
Golm1, Got1, Got2, Gpc1, Gpcpd1, Gpd2, Gphn, Gpi1, Gpihbp1, Gprc5c, Gpt2, Grb14, Grhpr, Gria2, Grsf1, Grtp1, Gsta4, Gstm2, Gstm5, Gstp1, Gtf2i, Guk1, Gyg1, Gzmm, H3c1,
H3c10, H3c11, H3c8, Hadh, Haus5, Hba-a2, Hbb-bh1, Hddc2, Hdgf, Hebp1, Hexim2, Hibadh, Hikeshi, Hira, Hnrnpa2b1, Homer1, Homer2, Hpn, Hrc, Hs3st1, Hsdl2, Hspb8, Hycc2, Ibtk, Idh3b,
Idh3g, Igfbp1, Igfbp5, Ints6, Ipo13, Jak1, Jak2, Jmjd1c, Jrk, Kbtbd8, Kcmf1, Kcna5, Kcnd2, Kcnh1, Kcnmb2, Kctd14, Kctd15, Khdc1a, Khnyn, Kif1c, Klf4, Klf9, Klhdc2, Klhl21, Klhl8,
Kmt5a, Kmt5b, Kpna1, Kpna3, Ktn1, Kyat1, Lamb2, Lancl2, Lap3, Larp1b, Lcor, Ldha, Ldhb, Dld, Lenep, Lgalsl, Lims2, Lins1, Lmbr1, Lpl, Lrba, Lrif1, Lrig1, Lrp2bp, Lsm14b,
Lynx1, Macf1, Maf, Maf1, Map1lc3a, Map1lc3b, Map2k3, Map2k6, Map4k5, Mapk1ip1l, Mapk8, Mapk9, Mapt, Marchf5, Matn2, Mbnl1, Mcur1, Mdh1, Mdh2, Mdk, Mea1, Med21, Mef2b, Mef2c, Mef2d,
Mettl22, METTL9CCNE1, Mfn1, Mfng, Mgst3, Mif4gd, Miga2, Mkrn2, Mllt3, Mmadhc, Mos, Mospd1, Mpc1, Mrgprb2, Mrpl1, Mrpl15, Mrpl18, Mrpl19, Mrpl2, Mrpl30, Mrpl42, Mrpl51, Mrps15, Mrps18a, Mrps23,
Msrb3, Mtch2, Mtdh, Mtfr1l, Mtres1, Mutyh, Mylpf, Myo10, Myo1d, Nampt, Nav2, Ncor1, Ndrg2, Ndufa10, Ndufa13, Ndufa7, Ndufa8, Ndufaf3, Ndufaf4, Ndufb10, Ndufb11, Ndufb5, Ndufb7, Ndufb9, Ndufc1,
Ndufc2, Ndufs1, Ndufs2, Ndufs3, Ndufs4, Ndufs7, Ndufs8, Ndufv1, Ndufv2, Ndufv3, NEK9VDAC3, NEO1GPAM, Nexn, Nfatc2, Nfe2l1, Nfia, Nfic, Nipsnap2, Nkiras1, Npas2, Npc1, Npr1, Npr2, Nr1d2, Nr6a1,
Nrep, Nt5c3, Nt5dc3, Nucleolin, Nudt19, Nudt4, Nudt6, Oaf, Oas2, Oat, Odf2, ODZ3, Ogdh, Ogt, Opa1, Orc1, Orc4, Osgepl1, Ovol1, Oxct1, Oxnad1, P4ha1, P4ha2, Padi2, Paip2b,
Pak1ip1, Palld, Pals2, Pank4, Park7, Parm1, Pbx1, Pbx3, Pcmt1, Pcnt, Pcx, Pcyt1a, Pde4a, Pde4b, Pde8b, Pdgfrl, Pdha1, Pdhb, Pdlim1, Pdlim7, Pdpr, Pdrg1, Pfdn1, Pfkfb3, Pfkm,
Pgm2, Phkb, Phtf2, Pigb, Pigc, Pik3ip1, Pink1, Pip4p1, Pip5k1a, Pja2, Pkdcc, Pkia, Pkm, Pkn2, Pknox2, Plaat3, Plcl2, Plekha4, Plet1, Pms2, Pnkd, Pnpla8, Poldip2, Polr2c, Polr2h,
Polr2m, Pomgnt1, Pomgnt2, Pop1, Popdc1, Popdc2, Ppa2, Ppargc1b, Ppm1a, Ppm1b, Ppm1l, Ppp1cb, Ppp1r13b, Ppp2r2d, Ppp3ca, Ppp3cb, Pradc1, Prdx3, Prkg1, Prl3d1, Prl4a1, Prnp, Prps1, Prr13, Prrc2b,
Prrg4, Prune1, Prx, Prxl2a, Psmd12, Psmd6, Psme4, Pter, Ptges2, Ptk2, Ptov1, Ptp4a2, Ptp4a3, Ptpn21, PTTG1INSIG1, Pura, Pwp1, Pxmp2, Pygm, Qrsl1, Qtman, Rab12, Rab2a, Raf1, Ralgapa1,
Ralgps2, Rapgef5, Raph1, Rasal1, Rasd2, Raver2, Rbm12b1, Rbm18, Rbm38, Rcan1, Rdx, Retreg1, Retsat, Rev3l, Rflnb, Rhot2, Rida, Riok3, Riox1, Ripk4, RMND5AGNPAT, Rnf10, Rnf11, Rnf14, Romo1,
Rp9, Rpe, Rprd1a, Rps6ka2, Rragd, Rsph3a, Rtn4ip1, Ryr1, Sall4, Saraf, Satb1, Scmh1, Scn1b, Sdf4, Sdha, Sdhb, Sdhc, Sema3c, Serpine2, Setbp1, Sfr1, Sgk1, Sgsm2, Sh3bgr, Skp1,
Slain2, Slc12a2, Slc16a3, Slc18a2, Rfc1, SLC24A64930453N24RIK, Slc25a11, Slc25a19, Slc25a26, Slc25a3, Slc2a4, Slc30a2, Slc30a9, Slc35a4, Slc38a4, Slc39a10, Slc40a1, Slc49a4, Slc4a4, Slc5a11, Slc6a8, Slc9a6, Sltm, Smad3, Smap1,
Smarcad1, Smim20, Smim8, Smpd1, SMPD3AES, Sms, Smtn, Smyd1, Snta1, Snupn, Snx14, Snx19, Socs7, Sorbs1, Sorbs2, Sorl1, Sox13, Sp110, Sparcl1, Spast, Spg7, Spock2, Spopl, Spryd4, Spryd7,
Sqor, Srebf1, Srek1ip1, Srp54b, Srp54c, Srpra, Srr, Ss18l2, St3gal6, Stbd1, Stk11, Stk40, Strada, Stradb, Strbp, Sucla2, Suclg1, Suclg2, Sugt1, Suox, Svil, Sycp3, Syn2, Sypl1, Tab2,
Tango2, Tapt1, Tatdn2, Tbc1d1, Tbc1d10b, Tcea3, Me1, Tcta, Tdrd3, Tecr, Tef, Tex2, Tfeb, Tgfb2, Tgtp1, Tgtp2, Thap4, Them7, Thoc1, Thoc7, Thumpd1, Tia1, Tigar, Tigd2, Timm23,
Timm8b, Timp4, Tirap, Tm9sf2, TMCC2TKTL1, Tmem109, Tmem147, Tmem223, Tmem25, Tmem39b, Tmem64, Tmprss11a, Tnk2, Tomm70a, Tpd52l1, Tpi1, Tpm1, Tpm2, Tpp2, Trappc9, Tsc1, Tshz1, Tspan3, Tspan8, Tst,
Ttc3, Ttc32, Tuba4a, Tulp4, Txn2, Txndc16, Ubac1, Ube2d3, Ube2e1, Ube2g1, Ube3b, Ubr1, Ubr3, Ubtf, Ufsp1, Ugp2, Ulk2, Upf3b, Uqcr11, Uqcrb, Uqcrc2, Usp15, Usp16, Usp2, Usp47,
Utp4, Vapb, Vasn, VDAC1SORD, Vldlr, Vma22, Vwa3a, Wasf1, Wfdc1, Wfdc15b, Wnk2, Wnt4, Wwp1, Wwp2, Xpr1, Ybx2, Zbtb14, Zc3h11a, Zc3h6, Zc3h8, Zcrb1, Zeb1, Zfand5, Zfp106, Zfp185,
Zfp36l2, Zfp503, Zfp654, Zfp91

Gene set: MGS69 Murine tibialis anterior cardiotoxin v untreated PMID 12477723
Study: PMID:12477723
